Organism: Homo sapiens
Source: Enrichr library RNAseq Automatic GEO Signatures Human
Set type: genes differentially expressed between conditions of a GEO RNA-seq study

Up-regulated or higher (250):
TF NRP2 KIF21B LCTL NIT1 WBP1L ASS1 FHDC1 SREBF1 IFFO2 DAB2 ULK1 CACNG6 C1orf198 NRP1 DDIT4 ZMIZ1 MARCKS SESN1 EPHX1 SLC39A11 RARG TMEM129 BTG1 MXD4
MT-CO1 ORAI3 CDC42EP4 PNRC1 MTRNR2L1 PIK3R1 CCNG2 NDRG2 SLC35E2B MAP1B AQP3 PIK3C2B HBP1 PTPRH GPX8 SYT11 SERPINF1 PCDH18 TSHZ1 AP000769.1 FYB1 TMEM106B ZKSCAN1 RIT1 MAP1A
BLTP3A A2M NIBAN1 SYBU CIRBP SORT1 MAP1LC3C TMEM47 AZGP1 ABHD4 PBX1 DYRK1B GASK1B NINL APBB2 OLFML2A ALDH1L2 LOXL4 YPEL2 RAB11FIP4 TNFRSF19 ZEB2 PSAT1 FOXD3 MYRF
ADAP1 GDE1 PHF21A HOXB13 FOXC1 PBXIP1 DHRS3 DDR2 DKK3 TMCC3 PPEF2 FGF12 IGFBP5 SLAIN1 HOXA5 SIPA1L2 STAT2 PINK1 VLDLR PCK2 TSC22D1 VGLL3 DBP VPS13D HMGCL
MATN2 VPS39 SESN2 TMT1A ADD3 TRIM2 TPPP3 LIMCH1 BCL9 BCL2L11 ZNF503 MEF2C NR3C1 ITGA4 ERBB3 FBN1 ARRDC3 ALDH4A1 PDGFRB ISYNA1 ATP2B4 TCAF1 GULP1 PDE5A ING4
ARHGEF6 ELF3 SESN3 RARB CDKN2C CNP TRMT1L CCNG1 TEK SQSTM1 NEK1 HOXA4 RETSAT GRAMD2B DNASE2 NREP ZNF827 TRIM16L GCNT1 TRPS1 GPRC5B SLC24A1 FAXDC2 SOX4 ADAMTS15
MCC ZSCAN31 CTH MGP LMTK1 PLCE1 TXNIP VAV3 NEK9 TCTA ANKRD30BL SMIM14 PCDH1 MIEF2 SEMA3A SEMA3C FAM78B SLC44A4 ZNF775 SLFN5 IDH1 INHBE KAZALD1 LPCAT3 AC104057.1
ALDH3B1 SNHG32 ABHD8 AARS1 ABCB9 GPNMB ADM2 METRN ANK3 TUBA1A RASL12 NLRX1 SYNPO LYPD1 ROBO1 DLK2 HOXC13 PLPP3 SNN AMOT FBXO2 CLIP4 VWA1 NRIP1 PLPP1
EPB41L1 BMF SAMD11 HRCT1 LZTS2 PIGV SIDT2 ZNF436 MINDY1 CITED1 CERS4 SASH1 ZNF446 ALPP TRAK1 RALGPS2 MTHFR SUOX TNS3 HCFC1R1 RP11-667F9.1 RHOBTB3 YPEL5 ASNS LETMD1
SLC44A2 STON1 SORBS1 TUBB2B H6PD PCDH10 RHOU ARHGEF3 GABARAPL1 SOX2 PSPH ZBTB18 NR2F1 LEFTY1 MYLK NOTCH1 TCF4 OTUD7B SNAI2 WBP1 PLP1 CYB5D2 PDK4 ZNF608 RNF150

Down-regulated or lower (250):
ABHD17C, ACTN1, ADM, AEN, AFAP1, AJAP1, ALDH1A3, AMD1, AMIGO2, AMOTL1, ANKRD1, ANXA1, AOPEP, ATAD3B, BAIAP2L2, BCAR3, BRI3BP, BRIX1, C8orf58, CALB2, CCDC86, CCN1, CCND1, CD276, CDC25A,
CDC42EP2, CDC42EP3, CDCA4, CDK2, CEMIP, CEMIP2, CHORDC1, CHST2, CHSY1, CIITA, CLIC1, CSPG4, CTDSPL, CTPS1, CXCL1, CXCL8, DCBLD2, DCTPP1, DKC1, DKK1, DNAJA1, DUSP4, DUSP6, DUSP7, E2F1,
EFHD2, ELK3, EPHA2, ERRFI1, ETV4, ETV5, F2RL1, FAM89A, FGFRL1, FHOD1, FJX1, FKBP4, FLT1, FOSL1, FOXC2, FRMD4A, FSCN1, FST, FURIN, FZD8, GNE, GNG12, GOLGA7B, GPR153, GPRC5A,
GRPEL1, HBEGF, HHEX, HIVEP3, HK2, HMGA2, HOXB2, HPCAL1, HR, HSPA1B, HSPA8, HSPH1, IER2, IER3, IGFBP3, IGFBP4, IL11, IL1RAP, IMPDH1, INPP5F, ISG20L2, ITGA3, ITGA6, KCNN4, KCTD15,
KIF1A, KIFC3, KLF16, KLF4, KLF6, KRT18, LDLR, LEPROT, LIF, LOXL3, LRATD2, LRP8, LYAR, MAFF, MALT1, MAP2K3, MAT2A, MCL1, MCM10, MCMBP, MFSD2A, MGLL, MICAL3, MIER2, MOK,
MOSMO, MRTO4, MSH6, MSX1, MTAP, MYC, NEDD4L, NEK6, NET1, NFE2L3, NHSL1, NIBAN2, NNMT, NOP16, NPAS2, NR4A1, NSUN2, NT5E, PDE9A, PDP1, PFDN2, PFKP, PHC2, PHLDA1, PHLDA2,
PIK3CD, PITPNC1, PLAT, PLAUR, PLK3, PMAIP1, PMP22, PNO1, PNP, POLR3K, POP7, POU3F2, PPIF, PPP1R18, PPRC1, PRELID3B, PRMT2IP, PTPN12, PTX3, PUM3, PUS7, RASSF8, RCAN1, RNF126, RNF145,
ROBO4, RPP25, RRP9, RUNX3, S100A16, S100A2, SAV1, SEMA7A, SERPINE2, SERTAD4, SFRP1, SH2B3, SH3TC2, SHB, SHISA2, SHROOM2, SINHCAF, SLBP, SLC17A9, SLC19A1, SLC20A1, SLC25A25, SLC25A32, SLC26A2, SLC35G2,
SLC43A3, SLC4A7, SLCO4A1, SNAPC1, SPRED1, SPRED2, SPRY2, SPRY4, SRSF2, SRSF7, SSH1, ST3GAL5, STK17A, STK32B, SVIL, TATDN2, TFAP2C, TFDP1, TFPI2, TGFA, THBS1, TIMP3, TLR4, TM4SF1, TMEM158,
TMEM201, TNFRSF10A, TNFRSF12A, TNFRSF1B, TNFRSF21, TOMM40, TOP1, TRAF4, TRIB2, TTLL12, UAP1, UBASH3B, UCK2, UHRF1, VASP, VAV2, VOPP1, WDR43, WNK4, YRDC, ZCCHC24, ZFP36L2, ZFP42, ZIC2, ZMYND19

Gene list: Synergy Mining Syngenet Genotype-Specific GSE109731 1
Study: GSE109731
